# RASAL2

Organism: Homo sapiens
Source: Harmonizome dataset LINCS L1000 CMAP CRISPR Knockout Consensus Signatures
Set type: gene perturbation
Association: gene-gene associations by differential expression of gene A following perturbation of gene B
Measurement: gene expression by L1000 assay

RAS protein activator like 2. This gene encodes a protein that contains the GAP-related domain (GRD), a characteristic domain of GTPase-activating proteins (GAPs). GAPs function as activators of Ras superfamily of small GTPases. The protein encoded by this gene is able to complement the defective RasGAP function in a yeast system. Two alternatively spliced transcript variants of this gene encoding distinct isoforms have been reported. [provided by RefSeq, Jul 2008] (NCBI Entrez Gene Database, 9462)

Increased expression (250):
SSBP2, HOPX, FGFR3, MAP7, NRN1, SELENOP, AK4, POLE2, DCK, TSPAN6, CPVL, CAMK2N1, SORD, GPM6A, SPRED2, TMEM14A, ACP6, PSMD10, ASH2L, DLGAP5, PCSK1, TSPAN8, RPA3, SKIC8, ERAP2,
CST3, NUSAP1, SPINK2, ARPC5, CD2, IMPA2, RHOB, CD69, BIRC5, ADH5, GALNT12, OIP5, MOCS2, SLC27A2, CCNA2, SELL, IQGAP2, TGFBR2, SCAMP1, NUP37, NQO2, PEX2, F2RL1, LYZ, CRYL1,
GSTA4, CEACAM6, PRKD3, CHEK2, PSME1, UAP1, COPS7A, RHOA, GCA, RBM3, GATM, NTS, IL2RG, SPC25, TXNDC9, MAL, COMMD8, ALOX5AP, SRP72, THYN1, AGA, TMEM106C, CTSS, PRKACB, MTARC2,
RPS5, CASP4, AKAP7, LAGE3, HS2ST1, PTPRZ1, CD300A, AQP3, INSIG1, GCH1, SET, RAB20, LIMA1, GPX2, TPM4, NUDT21, ELP4, ERLIN2, NREP, CDC42, COMMD10, CDKN3, CEL, ATG5, RMND1,
PDE4D, TAGLN2, GEMIN2, GSTO1, ENO2, PPA2, CXADR, CSRP3, AMD1, ECI2, ALDOC, ITM2A, CD164, RNF14, VCAM1, EXOC5, SKP1, CLEC2B, CAPZA2, MOXD1, VBP1, PITPNC1, RFC2, B3GNT1, YIPF5,
BCL11B, TAF9B, SNX10, CCT4, ITGB3BP, PRDX2, SLC15A2, ARHGEF3, PLPBP, KRT20, PRKAG1, TFPI, MCTS1, POT1, CA9, PRF1, ASF1A, ENO1, SLC35A5, F2R, SLC3A1, RNASEH2A, MTMR11, TCEAL1, SELENOF,
COPS4, BNIP3L, MRPL42, PTGS2, FAR2, CD48, TMX1, LGALS13, PEX3, SKAP2, CDK1, COMMD3, CTSK, GNAQ, GOLPH3L, ID1, NDFIP1, APOO, CXCL8, ASF1B, TIPIN, GYPC, ARHGAP15, CASP8, NDUFB5,
SDHAF3, DUSP22, IFT52, ABHD10, GGPS1, CASP1, SORL1, PRIM1, FAM162A, ANGPT1, HADHA, TMEM38B, MAT2B, PIGC, DHRS3, IKBKE, C1GALT1C1, TPI1, SRR, BDH1, LSM2, CETN2, PRDX4, FERMT1, STMN1,
KRCC1, EVI2A, HBB, F8, THOC7, PBK, DCXR, KIF20A, RAD23B, NSL1, CFI, SLC9D1, RPL36, PDCD2, GGH, BZW1, CEMIP, ATP5F1C, AKR1A1, MYCN, MRPS18B, TMEM100, RPRD1A, WASHC3, ZNF226,
RLIG1, CNOT8, IFITM1, CD59, ITGAE, NDNF, FCER1A, MRPL39, GTPBP8, TCF21, LRP4, ENSA, TMEM14B, OXSM, TXNIP, RPP30, FABP7, MDH1, ANXA6, GTF2H5, GMDS, ICAM3, CD99, C1RL, SLC39A8

Decreased expression (249):
PLAAT3, HSPA1A, SCGB1D2, CHAC1, TFPI2, HMOX1, KRT14, PEG10, SCGB2A1, IRS2, APOD, STC2, AMOTL2, WDR7, AZGP1, GABRP, NEAT1, GADD45A, PFN2, GULP1, AKAP9, ANKRD11, ASPN, GNAS, HSPA6,
AMIGO2, GREB1, SCPEP1, COG7, SYNE3, CKM, CEBPB, MSMB, PKD1P1, ACTA1, SCGB2A2, CRYAB, GNG11, SCUBE2, TNNT1, PDGFRL, HSPH1, SLC30A1, RTN2, EIF1AY, G0S2, COL16A1, CFD, RND3, KLHL41,
BASP1, KIAA0930, MLPH, POU2AF1, CDKN1A, RPS4Y1, JAG1, PABPC4, NPIPA1, NXN, CLCN7, POLR3E, SLC38A1, GOLGA8A, VTCN1, GREM1, FABP4, MYC, INSR, KLK11, PLXNA1, PLXND1, KRT23, MICAL1, IGF1R,
TTN, NARS1, SMAD7, BTG1, RGS16, COL5A2, KDM5D, EIF6, AKR1B1, C14orf132, HLA-DQA1, NUPR1, LDOC1, UCP2, CTBP2, SCRIB, PALMD, ENAH, H1-2, MITF, METRN, GJA1, KRT15, PUF60, PTK2B,
MT1X, USP47, BRD4, IGF2R, RRS1, DDX21, GPRC5B, TNNC2, CAPN3, MMP1, SERPINB8, KRT7, CYP1B1, CYP4B1, TTC39A, ARHGAP29, NBEA, ARMCX1, ENO3, NPIPB3, VEGFC, IER5, CHD4, RRAD, NID2,
ACADVL, MBL2, ARHGEF7, FN1, TNNI2, ACSL1, SNAI2, PLK2, NPY1R, SERPINB2, ARHGAP17, WDR26, SFRP4, EIF5B, BOP1, GTF3C1, LDB3, CUL3, TSPYL5, KLK5, ELF5, DNMT1, CRISP3, SAMD4A, ABAT,
EFNB2, NAV2, MAFG, SKIC2, ZFPM2, SLC20A1, ADCY9, CPM, DPT, MYBPC1, DNAJC2, CRABP1, CSRP2, RRAGC, CRABP2, PPL, FIS1, MOK, ADIPOQ, GSDME, GARS1, AP3D1, MYL11, CLDN3, OSR2,
PDLIM5, CCN2, EEF1A2, DUSP7, TUFM, PTK2, PNMA8A, ESR1, IRS1, ZCCHC2, OXTR, ITIH5, CCND3, RGS5, TBC1D9, ENTREP1, ZNF331, MYL1, THBS3, CPSF1, RRAGD, ELAC2, SGCE, RGS4, DDX3Y,
PAX5, JMJD1C, MT1G, MYL2, AZU1, RRP12, VEGFA, RAI2, TACC2, PYCARD, BANK1, DNAJB2, SEPHS2, LUM, TIPARP, TPPP3, PTP4A3, TXLNA, SQSTM1, CHD7, SFRP1, RAP2A, RABEP2, MCM2, GOLGA4,
GLA, VPS35L, PFKM, SLC75A1, ATP2A2, CDC20, TBX3, VPS4B, RTN3, EHD3, HSF1, GEM, IL1RN, PDZRN3, CREBBP, MT1E, PLXNB2, CKAP4, RBBP6, MPDZ, SIRPA, TP53BP2, TUBB6, MIR22HG

Link: https://ncbi.nlm.nih.gov/gene/9462
